Organism: Homo sapiens
Source: Harmonizome dataset NIBR DRUG-seq U2OS MoA Box Gene Expression Profiles
Set type: drug perturbation
Association: gene-drug perturbation associations by differential expression of gene following drug perturbation
Measurement: gene expression by RNA-seq

Increased expression (28):
TIMP1, SQSTM1, RNF145, COX6B1, PHGDH, ITM2C, GRN, CST3, SEC61A1, VAT1, DDIT4, VGF, CTSB, RNASEK, RPS15, DNMBP, EPHA2, TGM2, AVPI1, RPS27, HAPLN3, BLOC1S1, DNAI1, CEBPB, FTL,
GAPDH, NPC2, CTSD

Decreased expression (28):
CLPTM1L PFDN1 PTS ACTG1 NUDT15 NIFK KRT80 HMGCS1 AP1M2 RHOB SLC25A21 HBEGF NEFL KLHL18 SH3D19 ERG28 TARDBP TCP1 DHCR7 TUFT1 TMED5 SCD MSMO1 DCP1A DYNLL2
EIF4G2 EIF5 CDKN2D

Gene list: AE-18-ZM98_10uM
Dose=10uM, (4-(3,4-difluorophenyl)piperazin-1-yl)((4S,4aS,8aR)-2-((S)-3-(6-methoxypyridin-3-yl)-2-methylpropyl)decahydroisoquinolin-4-yl)methanone fumarate, Somatostatin srif1C (sst3) Antagonists targeting SSTR3 (Novartis, 9871544)
Link: https://pubchem.ncbi.nlm.nih.gov/compound/9871544
